Organism: Homo sapiens
Source: Harmonizome dataset LINCS L1000 CMAP Signatures of Differentially Expressed Genes for Small Molecules
Set type: small molecule perturbation
Association: gene-small molecule associations by differential expression of gene following small molecule perturbation
Measurement: gene expression by L1000 assay

Increased expression (49):
- CHIC2 (cysteine rich hydrophobic domain 2)
- ETS2 (ETS proto-oncogene 2, transcription factor)
- MT1E (metallothionein 1E)
- NT5E (5'-nucleotidase ecto)
- DIPK1A (divergent protein kinase domain 1A)
- RNF24 (ring finger protein 24)
- CYP4B1 (cytochrome P450 family 4 subfamily B member 1)
- BCL6 (BCL6 transcription repressor)
- BMP2 (bone morphogenetic protein 2)
- MPZL2 (myelin protein zero like 2)
- F2RL1 (F2R like trypsin receptor 1)
- ITGA5 (integrin subunit alpha 5)
- 1060P11.3
- BTG2 (BTG anti-proliferation factor 2)
- TCF4 (transcription factor 4)
- HCAR3 (hydroxycarboxylic acid receptor 3)
- CD9 (CD9 molecule)
- LOX (lysyl oxidase)
- SCGB1A1 (secretoglobin family 1A member 1)
- COL11A1 (collagen type XI alpha 1 chain)
- ID3 (inhibitor of DNA binding 3)
- GEM (GTP binding protein overexpressed in skeletal muscle)
- CXCL9 (C-X-C motif chemokine ligand 9)
- FOSL1 (FOS like 1, AP-1 transcription factor subunit)
- KDM7A (lysine demethylase 7A)
- AIM2 (absent in melanoma 2)
- TMEM45A (transmembrane protein 45A)
- TNS1 (tensin 1)
- EMP1 (epithelial membrane protein 1)
- ICAM1 (intercellular adhesion molecule 1)
- EGR1 (early growth response 1)
- HES1 (hes family bHLH transcription factor 1)
- CXCL10 (C-X-C motif chemokine ligand 10)
- MT1G (metallothionein 1G)
- PSMF1 (proteasome inhibitor subunit 1)
- IER3 (immediate early response 3)
- DENND1B (DENN domain containing 1B)
- EREG (epiregulin)
- MME (membrane metalloendopeptidase)
- LY96 (lymphocyte antigen 96)
- SERPINE1 (serpin family E member 1)
- CRP (C-reactive protein)
- VEGFA (vascular endothelial growth factor A)
- RUBCNL (rubicon like autophagy enhancer)
- SFTPB (surfactant protein B)
- ZFP36 (ZFP36 zinc finger CCCH-type)
- APBB2 (amyloid beta precursor protein binding family B member 2)
- DEPP1 (DEPP autophagy regulator 1)
- MT1M (metallothionein 1M)

Decreased expression (50):
- AGR2 (anterior gradient 2, protein disulphide isomerase family member)
- ALDH3A1 (aldehyde dehydrogenase 3 family member A1)
- BASP1 (brain abundant membrane attached signal protein 1)
- BMP4 (bone morphogenetic protein 4)
- BST2 (bone marrow stromal cell antigen 2)
- CCNF (cyclin F)
- CD36 (CD36 molecule (CD36 blood group))
- CDKN1C (cyclin dependent kinase inhibitor 1C)
- CDKN2A (cyclin dependent kinase inhibitor 2A)
- CIAPIN1 (cytokine induced apoptosis inhibitor 1)
- CLU (clusterin)
- CPS1 (carbamoyl-phosphate synthase 1)
- CXCL5 (C-X-C motif chemokine ligand 5)
- CYP1B1 (cytochrome P450 family 1 subfamily B member 1)
- DNAJC12 (DnaJ heat shock protein family (Hsp40) member C12)
- DNMT3B (DNA methyltransferase 3 beta)
- EFNB2 (ephrin B2)
- FBXO11 (F-box protein 11)
- GALNT11 (polypeptide N-acetylgalactosaminyltransferase 11)
- GOLGA8A (golgin A8 family member A)
- HMGCS1 (3-hydroxy-3-methylglutaryl-CoA synthase 1)
- HOXC6 (homeobox C6)
- HSPA1A (heat shock protein family A (Hsp70) member 1A)
- HSPA2 (heat shock protein family A (Hsp70) member 2)
- IDI1 (isopentenyl-diphosphate delta isomerase 1)
- IGKC (immunoglobulin kappa constant)
- KIF14 (kinesin family member 14)
- KIF20A (kinesin family member 20A)
- KPNA2 (karyopherin subunit alpha 2)
- MAP4K4 (mitogen-activated protein kinase kinase kinase kinase 4)
- MPHOSPH9 (M-phase phosphoprotein 9)
- NR2F1 (nuclear receptor subfamily 2 group F member 1)
- NR2F2 (nuclear receptor subfamily 2 group F member 2)
- NUSAP1 (nucleolar and spindle associated protein 1)
- PACSIN3 (protein kinase C and casein kinase substrate in neurons 3)
- PPM1H (protein phosphatase, Mg2+/Mn2+ dependent 1H)
- PTP4A2 (protein tyrosine phosphatase 4A2)
- RARRES1 (retinoic acid receptor responder 1)
- REG3A (regenerating family member 3 alpha)
- RPS11 (ribosomal protein S11)
- S100P (S100 calcium binding protein P)
- SERPINE2 (serpin family E member 2)
- SKP2 (S-phase kinase associated protein 2)
- SPDEF (SAM pointed domain containing ETS transcription factor)
- TBC1D4 (TBC1 domain family member 4)
- TCN1 (transcobalamin 1)
- TFF1 (trefoil factor 1)
- TFF3 (trefoil factor 3)
- THBS4 (thrombospondin 4)
- TOB1 (transducer of ERBB2, 1)

Set: BRD-K24051260_-666_HEPG2_6.0_h_10.0_um
